Gene set: CPC001 VCAP 24H-calpeptin-10.0
Species: Homo sapiens
Database: Enrichr library LINCS L1000 Chem Pert
Set type: genes differentially expressed after treatment with a drug or compound
Resource: https://clue.io/

Up-regulated or higher (5):
CCHCR1, CCND3, ETF1, STK10, TMCO1

Down-regulated or lower (4):
ATP2A3, BIRC3, NPM1, ZNF83
